Organism: Homo sapiens
Source: DSigDB
Evidence: expression signature from Connectivity Map microarrays

Up in PC3 cells (2):
- CYP1B1 (cytochrome P450 family 1 subfamily B member 1)
- TIPARP (TCDD inducible poly(ADP-ribose) polymerase)

Compound: splitomicin
